# CPC019 HEPG2 6H-trichostatin a-10.0

Organism: Homo sapiens
Source: Enrichr library LINCS L1000 Chem Pert
Set type: genes differentially expressed after treatment with a drug or compound
Resource: https://clue.io/

Up-regulated or higher (140):
- C6orf120 (chromosome 6 open reading frame 120)
- FRS2 (fibroblast growth factor receptor substrate 2)
- ZNF862 (zinc finger protein 862)
- DOCK2 (dedicator of cytokinesis 2)
- ARID1A (AT-rich interaction domain 1A)
- CCNA1 (cyclin A1)
- C6orf47 (chromosome 6 open reading frame 47)
- PTMA (prothymosin alpha)
- AIMP1 (aminoacyl tRNA synthetase complex interacting multifunctional protein 1)
- ARTN (artemin)
- BNIP3 (BCL2 interacting protein 3)
- DGCR8 (DGCR8 microprocessor complex subunit)
- GRK6 (G protein-coupled receptor kinase 6)
- RSU1 (Ras suppressor protein 1)
- ATP6V0A2 (ATPase H+ transporting V0 subunit a2)
- FOXO4 (forkhead box O4)
- CELSR3 (cadherin EGF LAG seven-pass G-type receptor 3)
- DNAJB4 (DnaJ heat shock protein family (Hsp40) member B4)
- GADD45A (growth arrest and DNA damage inducible alpha)
- FKBP6 (FKBP prolyl isomerase family member 6 (inactive))
- CYFIP1 (cytoplasmic FMR1 interacting protein 1)
- DHRS12 (dehydrogenase/reductase 12)
- COL1A1 (collagen type I alpha 1 chain)
- CRYGA (crystallin gamma A)
- NRXN2 (neurexin 2)
- MAP3K4 (mitogen-activated protein kinase kinase kinase 4)
- ALDOB (aldolase, fructose-bisphosphate B)
- BIN3 (bridging integrator 3)
- DLGAP1 (DLG associated protein 1)
- GHR (growth hormone receptor)
- HIC2 (HIC ZBTB transcriptional repressor 2)
- ELP4 (elongator acetyltransferase complex subunit 4)
- CACNA1D (calcium voltage-gated channel subunit alpha1 D)
- GRN (granulin precursor)
- NPY (neuropeptide Y)
- VCAM1 (vascular cell adhesion molecule 1)
- RFC5 (replication factor C subunit 5)
- PRKCQ (protein kinase C theta)
- C5 (complement C5)
- ATXN2L (ataxin 2 like)
- AHCYL2 (adenosylhomocysteinase like 2)
- HSPH1 (heat shock protein family H (Hsp110) member 1)
- FAH (fumarylacetoacetate hydrolase)
- SLC5A6 (solute carrier family 5 member 6)
- CRH (corticotropin releasing hormone)
- ALAS1 (5'-aminolevulinate synthase 1)
- NCOA3 (nuclear receptor coactivator 3)
- ARL4C (ARF like GTPase 4C)
- NR4A2 (nuclear receptor subfamily 4 group A member 2)
- NPEPL1 (aminopeptidase like 1)
- CAPN9 (calpain 9)
- OR1D2 (olfactory receptor family 1 subfamily D member 2)
- ERBB3 (erb-b2 receptor tyrosine kinase 3)
- BCL6 (BCL6 transcription repressor)
- BIRC2 (baculoviral IAP repeat containing 2)
- HAB1
- FBXO24 (F-box protein 24)
- SOX11 (SRY-box transcription factor 11)
- GLIPR1 (GLI pathogenesis related 1)
- CCKBR (cholecystokinin B receptor)
- IGFBP1 (insulin like growth factor binding protein 1)
- CCNA2 (cyclin A2)
- GCAT (glycine C-acetyltransferase)
- LAMA3 (laminin subunit alpha 3)
- TOR1A (torsin family 1 member A)
- CA12 (carbonic anhydrase 12)
- NUDT7 (nudix hydrolase 7)
- CA14 (carbonic anhydrase 14)
- HMBS (hydroxymethylbilane synthase)
- APIP (APAF1 interacting protein)
- GJB3 (gap junction protein beta 3)
- PAGR1 (PAXIP1 associated glutamate rich protein 1)
- NOP14-AS1 (NOP14 antisense RNA 1)
- GNAI3 (G protein subunit alpha i3)
- MXI1 (MAX interactor 1, dimerization protein)
- CDKN2A (cyclin dependent kinase inhibitor 2A)
- PATJ (PATJ crumbs cell polarity complex component)
- FAM50B (family with sequence similarity 50 member B)
- ARHGAP28 (Rho GTPase activating protein 28)
- TEDC2 (tubulin epsilon and delta complex 2)
- GTF2H3 (general transcription factor IIH subunit 3)
- DHRS7 (dehydrogenase/reductase 7)
- RIMS2 (regulating synaptic membrane exocytosis 2)
- CRYGC (crystallin gamma C)
- DMTN (dematin actin binding protein)
- APOE (apolipoprotein E)
- TAF7L (TATA-box binding protein associated factor 7 like)
- SPINK2 (serine peptidase inhibitor Kazal type 2)
- IQCH (IQ motif containing H)
- BAX (BCL2 associated X, apoptosis regulator)
- CLCN7 (Cl-/H+ antiporter 7)
- RPA1 (replication protein A1)
- EPHA3 (EPH receptor A3)
- CALCRL (calcitonin receptor like receptor)
- CASQ2 (calsequestrin 2)
- APAF1 (apoptotic peptidase activating factor 1)
- PTPRF (protein tyrosine phosphatase receptor type F)
- AOX1 (aldehyde oxidase 1)
- COCH (cochlin)
- BAP1 (BRCA1 associated deubiquitinase 1)
- AGL (amylo-alpha-1,6-glucosidase and 4-alpha-glucanotransferase)
- CCHCR1 (coiled-coil alpha-helical rod protein 1)
- CALM1 (calmodulin 1)
- MELK (maternal embryonic leucine zipper kinase)
- DCPS (decapping enzyme, scavenger)
- ZNF91 (zinc finger protein 91)
- CYP2A7 (cytochrome P450 family 2 subfamily A member 7)
- CDS2 (CDP-diacylglycerol synthase 2)
- EIF2D (eukaryotic translation initiation factor 2D)
- DAPK1 (death associated protein kinase 1)
- CXXC1 (CXXC finger protein 1)
- PSMD9 (proteasome 26S subunit, non-ATPase 9)
- FUT9 (fucosyltransferase 9)
- CD80 (CD80 molecule)
- NQO2 (N-ribosyldihydronicotinamide:quinone dehydrogenase 2)
- RREB1 (ras responsive element binding protein 1)
- BEST2 (bestrophin 2)
- CREBL2 (cAMP responsive element binding protein like 2)
- KIF18B (kinesin family member 18B)
- SDHB (succinate dehydrogenase complex iron sulfur subunit B)
- REEP4 (receptor accessory protein 4)
- CCND2 (cyclin D2)
- AZGP1 (alpha-2-glycoprotein 1, zinc-binding)
- ZNF451 (zinc finger protein 451)
- CD8B (CD8 subunit beta)
- CD164 (CD164 molecule)
- FAM182B (family with sequence similarity 182 member B)
- PRDX6 (peroxiredoxin 6)
- AKAP8L (A-kinase anchoring protein 8 like)
- HNF4A (hepatocyte nuclear factor 4 alpha)
- PLPBP (pyridoxal phosphate binding protein)
- CACNB2 (calcium voltage-gated channel auxiliary subunit beta 2)
- ALAD (aminolevulinate dehydratase)
- CIB2 (calcium and integrin binding family member 2)
- LETM1 (leucine zipper and EF-hand containing transmembrane protein 1)
- CNPPD1 (cyclin Pas1/PHO80 domain containing 1)
- EDA (ectodysplasin A)
- BLTP2 (bridge-like lipid transfer protein family member 2)
- COL18A1 (collagen type XVIII alpha 1 chain)
- ARHGDIA (Rho GDP dissociation inhibitor alpha)

Down-regulated or lower (80):
AASDHPPT, ACTB, ACTN4, ACTR2, ACVR1, ADAMTS8, ADSL, AIMP2, ALX3, ARID5B, ASGR1, ATP2A3, ATP6V0C, ATP6V1D, B3GALT1, BAHCC1, BECN1, BLK, BMP4, BRIX1, BTG3, CACNB1, CASP3, CCDC25, CDH6,
CDK5, CDK5RAP3, CHD3, CHD7, CHL1, CNOT8, COMT, CRBN, CRYZ, CSPG5, CTRL, CUL9, CXCR1, DEGS1, DHDDS, DMAC2L, DPYSL4, DSP, EBP, ELK4, EMX1, EXOSC4, FAM149B1, FHL2, FTSJ1,
GABRR2, GJD2, GPR137, HFE, HMG20B, IL16, JMJD6, JPT2, KCND3, LINC01565, METRN, MNAT1, NALF2, NOC2L, NOP56, NPRL3, P3H2, PAN2, PDE4DIP, PRR15L, RFX5, RPAP1, SGF29, SH3BP5, SKIC2,
SMNDC1, STAT5B, TMCO1, TUBB6, USP14
